Organism: Homo sapiens
Source: CM4AI KOLF21J CRISPRi Gene Perturbation Atlas, Harmonizome

Up-regulated genes (268):
ABCA4, ACKR2, ACSS1, ADORA3, AGA, AGR2, AJM1, AMH, AP4M1, APLN, APOA5, APOBEC3H, ARL2, ARMC12, ARMCX5-GPRASP2, ARNT2, ARSF, ART4, BAG4, BMP2, BOLL, C10orf53, C11orf16, C1orf53, C1orf87,
C9orf152, CALCB, CAMK2A, CAPN3, CARD18, CCDC116, CCDC197, CCR6, CD164, CD48, CDX2, CH25H, CHRNA1, CIROP, CLEC3A, CMTM2, COX7B2, COX8C, CPLANE2, CPNE5, CRACDL, CREG2, CREM, CRYGN, CSNK2A2IP,
CT55, CTF1, CTSH, CXCL1, CYP3A43, DCN, DHRS3, DHRS9, DLK2, EFCAB12, ENTPD3, EPHA10, ERC1, ETNPPL, F13B, F2, F2RL3, FAM124A, FAM186A, FCN1, FCRLB, FETUB, FGF17, FIBIN, FNDC8,
FPR3, FREM3, GCNT3, GDNF, GLUD2, GNRHR, GPATCH2L, GPR171, GPR35, GPX2, GRK6, H2AC17, H2BC3, H4C6, HAO2, HCRTR2, HOXD13, HTR1A, IER5L, IL18R1, IL1A, IL22RA1, IMPG1, INHBC, INSC,
INSYN1, IRAG2, ITGA8, KASH5, KBTBD13, KCNA2, KCNK17, KCNQ3, KCNRG, KCNT1, KLHL35, LAMA2, LAMB4, LANCL3, LCN8, LGSN, LHFPL7, LHX3, LIPC, LMNTD2, LRRC32, LRRC46, LRRC56, LRRC71, LRRN4,
LRWD1, LY86, MAGEB17, MAPK8IP3, MARCHF10, MAS1, MCHR1, MIA, MKLN1, MMRN2, MOBP, MRPL11, MRPL4, MRPS2, MS4A6E, MUC1, MYOM2, NAA11, NANOS3, NDUFB8, NECAB2, NEK8, NKX3-1, NMBR, NME5,
NOTCH2NLB, NPC1L1, NPFF, NT5C1B, NUDT14, NWD2, OC90, OCEL1, OLIG2, OPN5, OR2A25, OR2A5, OR2F1, OR3A1, OR52E5, OTUD6B, P2RX1, PAX5, PCDHAC1, PCDHGA2, PCDHGB1, PCYOX1, PIRT, PLB1, PLIN4,
PNLIPRP1, PNLIPRP2, PNLIPRP3, POMP, PON1, POSTN, POU2AF1, PPP1R3G, PRDX6, PROCR, PRRT1, PSPN, PTH1R, R3HDML, RAI2, RBM12B, RBP1, RDH16, RFLNB, RGPD3, RLN3, RNF11, RNF128, RNF5, RORC,
RPLP1, RPS15, RPS18, RPS5, RSPH4A, S100A2, SAMD9, SEM1, SEMA3E, SHISA6, SHISA7, SHOX, SIN3B, SLC10A6, SLC22A14, SLC26A8, SLC34A1, SLC6A7, SMIM17, SMIM31, SOS1, SOX10, SP6, SPEGNB, SPRYD4,
SSX1, STEAP2, SULT1C3, SV2B, SYT17, SYT5, TACSTD2, TAS2R43, TBC1D2B, TDRD1, TEKT3, TEX38, TEX46, THAP5, TLE6, TMEM132D, TMEM236, TMEM40, TMIGD3, TMPRSS13, TNFSF15, TNIP3, TPH2, TRHR, TSPAN19,
TSR3, TUBB8, UNC45B, UPF1, URAD, USH1G, UTP20, UTS2B, VCX3B, VWA7, WDR47, XCR1, YTHDF2, ZCCHC2, ZNF506, ZNF541, ZNF705D, ZNF791

Silenced gene: NR6A1
